# TAK-901_SHP-77

Organism: Homo sapiens
Source: Harmonizome dataset Tahoe Therapeutics Tahoe 100M Perturbation Atlas
Set type: drug perturbation
Association: gene-drug perturbation associations by differential expression of gene following drug perturbation
Measurement: gene expression by RNA-seq

TAK-901 perturbation in SHP-77 cell line (Tahoe Therapeutics)

Increased expression (100):
GPC6, ADARB2, MCL1, PDE10A, STC1, NR3C1, SNAP25, NBEA, NRG1, SGIP1, FNDC3A, HSP90B1, SMOC1, ASPH, INHBA, SNTG1, DOCK5, EFNA5, STXBP5, PITPNC1, MCTP1, NCKAP5, SCG2, MDGA2, PELI2,
EXT1, GBE1, ST18, KIF26B, MYH9, VEGFA, ZFHX3, HIVEP2, SIK2, PTCHD4, NDRG1, RORA, SMYD3, RIMS2, MYCBP2, ENO1, NAV2, LSAMP, ERRFI1, ZSWIM6, CHGB, KCNJ6, CAMK1D, AP1S3, TOP1,
EGFR, SETX, LCOR, MAP7, SLC38A2, PDIA6, TANC2, SP100, ZBTB20, ASIC2, SVIL, FGF14, HUWE1, IGFBP2, LIMCH1, BIRC6, RNF213, P4HB, CDK13, KCNMB3, VMP1, SRRM2, VGF, FAM13A, PARP14,
TOX, ANKRD17, RABGEF1, TPM3, TSHZ2, DST, COL22A1, PDE4D, HOMER1, SIK3, DENND4A, DGKD, STAT1, TBC1D22A, AHR, NFAT5, ANKRD36C, SDK1, GOLGB1, CACNA2D1, FNDC3B, NANOS1, TUSC3, HM13, DNAJC3

Decreased expression (100):
- PTMA (prothymosin alpha)
- TENM1 (teneurin transmembrane protein 1)
- TOP2A (DNA topoisomerase II alpha)
- CENPF (centromere protein F)
- PEG10 (paternally expressed 10)
- SINHCAF (SIN3-HDAC complex associated factor)
- SASH1 (SAM and SH3 domain containing 1)
- MIS18BP1 (MIS18 binding protein 1)
- RAD21 (RAD21 cohesin complex component)
- G2E3 (G2/M-phase specific E3 ubiquitin protein ligase)
- NUCKS1 (nuclear casein kinase and cyclin dependent kinase substrate 1)
- ARL6IP1 (ARL6 interacting reticulophagy regulator 1)
- SLC7A2 (solute carrier family 7 member 2)
- MKI67 (marker of proliferation Ki-67)
- PITPNM2 (phosphatidylinositol transfer protein membrane associated 2)
- NIPSNAP2 (nipsnap homolog 2)
- CALCA (calcitonin related polypeptide alpha)
- HMGB2 (high mobility group box 2)
- ECT2 (epithelial cell transforming 2)
- HSP90AA1 (heat shock protein 90 alpha family class A member 1)
- NUF2 (NUF2 component of NDC80 kinetochore complex)
- REV3L (REV3 like, DNA directed polymerase zeta catalytic subunit)
- FOXC1 (forkhead box C1)
- TPD52 (tumor protein D52)
- KCND2 (potassium voltage-gated channel subfamily D member 2)
- TPX2 (TPX2 microtubule nucleation factor)
- KNL1 (kinetochore scaffold 1)
- PCCA (propionyl-CoA carboxylase subunit alpha)
- SMC4 (structural maintenance of chromosomes 4)
- HNRNPA2B1 (heterogeneous nuclear ribonucleoprotein A2/B1)
- SGO2 (shugoshin 2)
- HSPA5 (heat shock protein family A (Hsp70) member 5)
- PBK (PDZ binding kinase)
- HNRNPU (heterogeneous nuclear ribonucleoprotein U)
- LIFR (LIF receptor subunit alpha)
- XPO1 (exportin 1)
- PGAP1 (post-GPI attachment to proteins inositol deacylase 1)
- ADGRL2 (adhesion G protein-coupled receptor L2)
- CADM1 (cell adhesion molecule 1)
- CKAP5 (cytoskeleton associated protein 5)
- TTK (TTK protein kinase)
- HMGB1 (high mobility group box 1)
- NFIA (nuclear factor I A)
- RNF19A (ring finger protein 19A, RBR E3 ubiquitin protein ligase)
- CDCA2 (cell division cycle associated 2)
- TAF1D (TATA-box binding protein associated factor, RNA polymerase I subunit D)
- SLF1 (SMC5/6 complex localization factor 1)
- TUBB (tubulin beta class I)
- DPYSL3 (dihydropyrimidinase like 3)
- H1-0 (H1.0 linker histone)
- WDR45B (WD repeat domain 45B)
- NNT (nicotinamide nucleotide transhydrogenase)
- ARB2A (ARB2 cotranscriptional regulator A)
- FTL (ferritin light chain)
- KANTR (KANTR integral membrane protein)
- GAS2L3 (growth arrest specific 2 like 3)
- DNAH5 (dynein axonemal heavy chain 5)
- FOXN3 (forkhead box N3)
- ANAPC5 (anaphase promoting complex subunit 5)
- JAM3 (junctional adhesion molecule 3)
- PRC1 (protein regulator of cytokinesis 1)
- NCAM1 (neural cell adhesion molecule 1)
- RPS21 (ribosomal protein S21)
- DLGAP5 (DLG associated protein 5)
- STMN1 (stathmin 1)
- LCORL (ligand dependent nuclear receptor corepressor like)
- DGKB (diacylglycerol kinase beta)
- HSPD1 (heat shock protein family D (Hsp60) member 1)
- CAMTA1 (calmodulin binding transcription activator 1)
- AP3B1 (adaptor related protein complex 3 subunit beta 1)
- MAP4K5 (mitogen-activated protein kinase kinase kinase kinase 5)
- WSB1 (WD repeat and SOCS box containing 1)
- MXI1 (MAX interactor 1, dimerization protein)
- TUBB4B (tubulin beta 4B class IVb)
- OGA (O-GlcNAcase)
- MARCHF6 (membrane associated ring-CH-type finger 6)
- BUB1 (BUB1 mitotic checkpoint serine/threonine kinase)
- KDM3A (lysine demethylase 3A)
- NAP1L1 (nucleosome assembly protein 1 like 1)
- NAMPT (nicotinamide phosphoribosyltransferase)
- NUSAP1 (nucleolar and spindle associated protein 1)
- IDH2 (isocitrate dehydrogenase (NADP(+)) 2)
- CDH10 (cadherin 10)
- AFF1 (ALF transcription elongation factor 1)
- DIAPH3 (diaphanous related formin 3)
- ZC3H15 (zinc finger CCCH-type containing 15)
- ZNF292 (zinc finger protein 292)
- RIT2 (Ras like without CAAX 2)
- CENPE (centromere protein E)
- SPECC1 (sperm antigen with calponin homology and coiled-coil domains 1)
- SCD (stearoyl-CoA desaturase)
- PJA2 (praja ring finger ubiquitin ligase 2)
- UBB (ubiquitin B)
- CALM2 (calmodulin 2)
- BUB1B (BUB1 mitotic checkpoint serine/threonine kinase B)
- HP1BP3 (heterochromatin protein 1 binding protein 3)
- ANLN (anillin, actin binding protein)
- CA8 (carbonic anhydrase 8 (inactive))
- S100A9 (S100 calcium binding protein A9)
- TCF7L2 (transcription factor 7 like 2)
